# 12,13-EODE

Organism: Homo sapiens
Source: DSigDB
Evidence: expression signature from Connectivity Map microarrays

Up in MCF7 cells (6):
EPAS1, NAV2, TGFBI, FAM30A, CYP26A1, DHRS3
